# BRD-K35424586_-666_HT29_6.0_h_10.0_um

Organism: Homo sapiens
Source: Harmonizome dataset LINCS L1000 CMAP Signatures of Differentially Expressed Genes for Small Molecules
Set type: small molecule perturbation
Association: gene-small molecule associations by differential expression of gene following small molecule perturbation
Measurement: gene expression by L1000 assay

Increased expression (36):
ABCC3, ADD3, ADH1B, AKR1B1, ARHGEF2, BLVRA, CEBPA, CERS6, DDIT4, ELOVL6, EMP1, FBLN5, FHL1, H1-0, HES1, HSPA1A, IL1R1, LGALS1, MBD2, MGLL, MLLT11, MMD, MSL1, NFIB, PLAGL1,
PROM1, RASA1, RPS11, SOX9, SRPX, STEAP1, STK39, TGFBR2, TM4SF1, TNFAIP6, TSPAN8

Decreased expression (10):
HPGD, IDO1, CASP3, ENPP2, CLPX, MEIS2, SNX7, ORC1, SLC6A8, CXCL13
